Organism: Homo sapiens
Source: Harmonizome dataset LINCS L1000 CMAP CRISPR Knockout Consensus Signatures
Set type: gene perturbation
Association: gene-gene associations by differential expression of gene A following perturbation of gene B
Measurement: gene expression by L1000 assay

Increased expression (250):
NFATC3 EIF1AY APOD RPS4Y1 PCP4 MS4A1 KDM5D LBH MLPH BCHE UCHL1 ATP6V1D NPY MT1X DDX3Y MT1G SNAP25 TCL1A AZGP1 COG7 CCL5 TGFBI E2F2 TM7SF2 MSMB
BASP1 SPRED2 CD79A HGD ESR1 SFRP1 CD19 LTB NPIPB3 FLNA DES MYBL1 RAMP1 NKG7 KLK2 MICAL2 CAPG CYP1B1 TMEM158 CTSD GSDME NUPR1 ZFP36L1 PEG10 KRT81
PTK2B ACSL1 VPREB3 FXYD2 LGALS3 TRPV6 SPOCK1 PAX5 ALOX15B PPP1R3C RNF167 ACTG2 SRPX PLAU CRYM BANK1 NBEAL2 PID1 GPNMB NFAT5 TESC TSPYL5 ST3GAL5 CTSB CLCN7
OAT MUC5B IRS1 PDIA4 RAB29 MT1H LCN2 CTSH KLK3 FGB KRT7 PAGE4 CUEDC1 COCH SYT17 OSGIN1 CSRP1 FTH1 SKIC2 MT1F DEGS1 HSPB1 SYT1 EYA2 ABCC5
ECM1 MMP14 MT1E DGKA WASHC4 POU2AF1 HS2ST1 PLA2G7 SH3BGRL APMAP IGFBP2 PTGDS SMTN RAPSN RDH11 CYP11B2 CD79B SRRM2 SLC22A3 ALAS2 BTG1 NOTCH2NLA FAM53B DCT MAD1L1
CD1C ELAVL3 G6PD IFI6 TBL1X FGL1 PLA1A GMPR VEGFA MT1HL1 ABHD2 AMIGO2 CEACAM1 MMP9 FGA MINK1 PTMS QSOX1 ZNF91 FAXDC2 TUFT1 ATG16L1 LDOC1 ATP2B2 JAG1
LAMP1 DHRS1 ARG1 IGFBP5 TARP NT5E CA12 IPO13 RGS10 ABAT TBX21 CD9 GP1BB P4HB TFF3 VGF MICAL1 RBPJ SPIB AKR1B1 UPK1A NCF1C PLPPR1 NCAM1 NR3C1
SMURF2 CD22 ACTN1 ACP5 PBXIP1 EIF5A DKK1 IGFBP4 LPP SMG7 KRT5 VOPP1 SORBS2 SIGLEC15 ZBTB20 FMOD HTRA1 FLNC ABCC3 MKNK2 ARHGEF1 TSC22D4 ATP2A3 AHSP UBB
OPLAH TSPOAP1 GPC1 PENK PEBP1 ZNF205 STAG3 SEMA3C GZMK POLR2J2 CLSTN3 RUBCNL RHCG CLGN ACAN ACAP1 SYNE1 NDRG2 CRYBG1 SCUBE2 RBM38 CHKB SCARB1 CLPTM1 INA
BRD4 GADD45A TMED9 SLC4A1 DAPK3 RRBP1 PDLIM7 FXR2 COL7A1 TPCN1 SPON2 IDH1 RBBP5 LMOD1 ARL4D POU2F2 TNC STEAP3 UPK1B STK26 CXCR5 DUSP5 CTF1 EPHX1 EVX1

Decreased expression (250):
SSBP2, MAP7, SMC1A, XIC, CD55, IMPA2, TM4SF1, BEX4, ATF3, PELI2, PDZD2, AKR1C3, CD14, CPE, RAPGEF5, CD93, F2RL1, FCGR2A, ATP9A, GIMAP6, CLEC2B, ITM2A, TLR4, MS4A4A, FAR2,
GAB2, LMO2, PAK1, CD163, RGS5, MTUS1, GNAQ, BHLHE41, MNDA, MRPS30, CLIC5, SERPING1, DDX21, NPTX2, GPR37, MMP10, LIMCH1, DLD, ETS2, FUT1, SERPINA1, ACKR3, GBP2, S100A8, DAPK1,
TRAM1, ADAMTS1, SAMSN1, ST6GALNAC5, ADM, PCSK1, HOXD1, SLC22A4, CLNS1A, FAIM, OSBPL1A, ANOS1, MCL1, FRY, KLF4, AMH, AGTPBP1, GATA6, TOX, CA2, SELENOP, MSLN, EGR2, C1QB, KCNJ2,
TAF9B, SELENOW, KLK6, ZNF165, PXDN, ZNF207, GPC4, SLC27A6, SERPINB1, C5AR1, DOK5, RGCC, PRRG1, COMMD10, IFIT1, AGPS, APOBEC3A, TNFAIP6, VSIG4, CXADR, PLSCR4, DEPP1, FOXF1, PLAAT3, GCH1,
KLK10, WARS1, MED21, TYROBP, LGALS13, TRIM36, GRK5, CASP1, MS4A6A, S100A9, MSR1, DKK2, PTBP3, PRDX2, MTRR, CHMP2B, CFH, CPB1, ATP11B, ZNF204P, CBX1, MAGI2, L1TD1, CX3CR1, TLR2,
MYO1D, ERG, IFRD2, CGA, WDR7, RPRD1A, MPZL2, NRN1, PMM2, DLAT, INSR, ID1, RETREG1, MACIR, NQO2, CXCR4, LAMP3, ZSCAN31, EFNA1, NREP, CX3CL1, PANX1, CPVL, AUTS2, LY96,
CDH5, FAT4, AHR, CAVIN3, MN1, HBB, HIKESHI, VWF, PTHLH, EMC2, B3GNT2, LYZ, ADAM10, BMP2, RAB40B, APOLD1, F13A1, ACD, FLRT3, FAM13A, DMAC2L, COPS7A, S100A12, MEF2A, PCSK6,
ZMYND11, FBXO3, SLC35A5, ZNF22, TRIM14, IRAK3, TFAP2C, APC, OXTR, CD53, PMAIP1, PSMD10, NOX4, CHEK2, SLC9D1, FOXF2, CCL14, CD302, SLC25A6, HAT1, SLPI, RAD23B, DPYD, RCHY1, CD69,
FBXO11, TSPAN8, MMP3, ZFAND5, HGF, SET, IL15, CXCL14, CCP110, SMAD4, GPC3, CASP4, ENPEP, TFDP1, DOCK9, HEY1, ADCY3, ICAM2, NID1, FBXO21, MTAP, KCNJ15, TM2D3, PDGFD, MMRN1,
SOX11, STOM, BTBD3, RUNX1, KIF2A, MCM5, VPS28, WAPL, PODXL, SLC7A7, DNMT3B, BMX, PCDH8, KRT18, NUDT21, RNASE1, DNAJA1, TADA2A, RTN2, ELL2, EIF5, DCTN4, KCNS3, CXCL10, MAFF

Set: EDA
ectodysplasin A. The protein encoded by this gene is a type II membrane protein that can be cleaved by furin to produce a secreted form. The encoded protein, which belongs to the tumor necrosis factor family, acts as a homotrimer and may be involved in cell-cell signaling during the development of ectodermal organs. Defects in this gene are a cause of ectodermal dysplasia, anhidrotic, which is also known as X-linked hypohidrotic ectodermal dysplasia. Several transcript variants encoding many different isoforms have been found for this gene. [provided by RefSeq, Jul 2008] (NCBI Entrez Gene Database, 1896)
Link: https://ncbi.nlm.nih.gov/gene/1896
